Set: CPC008 A375 6H-kuc104131 kuc104131n-10.0
Species: Homo sapiens
Database: Enrichr library LINCS L1000 Chem Pert
Set type: genes differentially expressed after treatment with a drug or compound
Resource: https://clue.io/

Up-regulated or higher (29):
- ST3GAL6 (ST3 beta-galactoside alpha-2,3-sialyltransferase 6)
- BGN (biglycan)
- COLGALT2 (collagen beta(1-O)galactosyltransferase 2)
- PNLIPRP2 (pancreatic lipase related protein 2 (gene/pseudogene))
- CDK10 (cyclin dependent kinase 10)
- PMP22 (peripheral myelin protein 22)
- RARB (retinoic acid receptor beta)
- NPBWR2 (neuropeptides B and W receptor 2)
- HADHA (hydroxyacyl-CoA dehydrogenase trifunctional multienzyme complex subunit alpha)
- ITGB3 (integrin subunit beta 3)
- NR2F6 (nuclear receptor subfamily 2 group F member 6)
- AK2 (adenylate kinase 2)
- HSPH1 (heat shock protein family H (Hsp110) member 1)
- EPS8 (EGFR pathway substrate 8, signaling adaptor)
- ESR1 (estrogen receptor 1)
- ADRA1A (adrenoceptor alpha 1A)
- IGHM (immunoglobulin heavy constant mu)
- C19orf53 (chromosome 19 open reading frame 53)
- BNC2 (basonuclin zinc finger protein 2)
- MELK (maternal embryonic leucine zipper kinase)
- DICER1 (dicer 1, ribonuclease III)
- CASP1 (caspase 1)
- CREB1 (cAMP responsive element binding protein 1)
- ECEL1 (endothelin converting enzyme like 1)
- HDGFL3 (HDGF like 3)
- FAM135A (family with sequence similarity 135 member A)
- PMPCA (peptidase, mitochondrial processing subunit alpha)
- ZNF586 (zinc finger protein 586)
- SOX11 (SRY-box transcription factor 11)

Down-regulated or lower (10):
ADK, AMDHD2, CTTN, FCER1G, KCNMA1, LHCGR, LOC1720, PPFIBP2, PPIA, ZNF329
